28d SS
Rattus norvegicus, Enrichr library TG GATES 2020

Set type: genes differentially expressed in rat or human cells and tissues after a compound
Resource: https://toxico.nibiohn.go.jp/english/

Genes (317):
Abcb1a, Abcc3, Abcc8, Abhd2, Acat2, Acly, Acmsd, Acot4, Acsm2, Acss2, Acyp2, Adamtsl4, Adgra3, Adh4, Adipor2, Adra2b, Aig1, Akr1c1, Akr1c14, Alas1, Aldh1a1, Aldh1a7, ALDR5, AMD2, Ankrd1,
Ano7, Anxa7, Aox1, Apbb3, Apoa4, App, Aqp7, Por, Arhgef3, Arpp19, Art3, Atf7ip, Atp6v0e2, Atp8a1, Baz1a, Bche, Bfar, Bmp2k, Brca2, Brwd3, C10h5orf15, C2h4orf46, Ca3, Ccdc28a, Ccnd1,
Cd14, Cdc50b, Cemip, Cep164, Chd1l, Chmp4c, Chn2, Cib2, Cimap1b, Cisd2, Cltb, Cmtm6, Comp, Creg1, Crem, Crybg2, Cryl1, Crym, Cul2, Cxadr, Cyfip2, Cyp1a1, Cyp1a2, Cyp26a1, Cyp2a1,
Cyp2j4, Cyp2u1, Cyp3a9, Cyp4a1, Cyp4a8, Cyp51, Cyp7a1, Cyp8b1, Dact2, Ddc, Decr1, Dglucy, Dhrs1, Dio1, Dmac2l, Dpp6, DSG1A, Duoxa1, Dzip3, Ehhadh, Elovl6, Eml4, Epcam, Ephx1, Ermp1,
Extl1, Fabp12, Fabp2, Fabp5, Fads2, Fam13a, Fam149a, Fam89a, Fasn, Fbxo27, Fbxo30, Fbxo46, Fdft1, Fhit, Flcn, Flvcr2, Fmo5, Fnip1, Fzd4, G0s2, Gaa, Galc, Gclm, Ggct, GM14744,
Gnai3, Gnat3, Golph3l, Got1, Gpam, Gpat4, Gpx2, Gpx7, Gramd2b, Grin2c, Gsr, Gsta3, Gstt3, Hao2, Hdc, Hibch, Hmgcr, Hmox1, Hsd11b1, Hsd17b7, Hsdl2, Hsf2, Hspa13, Htatip2, Hyls1,
Idi1, Idnk, IFI211, Igsf11, Ikzf5, Il33, Inhba, IRGM1, Jchain, Krt87, Kxd1, Lepr, Lgsn, Lmf1, LOC100911962, LOC102546784, LOC102556004, LOC290071, Lox, Lpin2, Lrp11, Lrtm2, Ltbp4, Manba, Mapk15,
Marveld1, Mbnl3, Mcm10, Me1, Mgat2, Mgat4b, Mgp, Mgst2, Mid1ip1, Mpdz, Msmo1, MUP8, Mvd, Mvk, Nfe2, Nfe2l1, Nmi, Nox4, Nqo1, Nr3c1, Nrep, Nupr1, Oaf, Obp3, Omd,
Paqr7, Paqr9, Pcgf3, Pdp2, Pdzph1, Pklr, Plaat3, Plcxd2, Plin2, Polr3g, Ppl, Ppp1r14a, Ppp1r3b, Ppp2r1b, Pprc1, Prkab1, Prkar2a, Prlr, Psmd14, Pter, Ptpdc1, Qtman, Raph1, Rarg, Rbbp8,
Rbm48, Rcan1, Rdh5, Reep6, Reps2, Retreg1, Rex1bd, Rffl, Riok1, Rnf168, Rnf6, Rogdi, Rrs1, Rtn4, Rtn4rl1, Rtp4, Sall1, Scd, Scpep1, Scrn1, Sdc1, Sec23b, Serpina4, Serpinb1a, Sesn1,
Sgpl1, Sik2, Sim1, Skil, Slc13a5, Slc16a10, Slc17a1, Slc17a2, Slc1a2, Slc22a30, Slc22a8, Slc25a23, Slc25a25, Slc34a2, Slc35e3, Ca1, Slc4a1, Slc6a9, Slc9a9, Slco1a4, Snx10, Sorl1, Spata6, Sppl2a, Sqle,
Srd5a1, Sri, Ssx2ip, St8sia1, Stac3, Stx18, Sugct, Sult2a2, Swsap1, Taf11l1, Tbc1d31, Tcf7l1, Tfcp2, Tfrc, Thrsp, Tkfc, Tm7sf2, Tmem120a, Tnfsf13, Tpst1, Traf1, Trim24, Trim36, Tsc22d1, Tspyl4,
Uba7, Ubxn8, Ugt2a1, Ugt2b1, Ugt2b34, Ugt2b34l1, Unkl, Vav2, Vldlr, Vps33a, Vps37b, Wipi1, Xpnpep2, Ypel3, Zdhhc2, Zkscan1, Zwint
